Gene set: AA-56-KV80_0.01uM
Species: Homo sapiens
Database: Harmonizome dataset NIBR DRUG-seq U2OS MoA Box Gene Expression Profiles
Description: Dose=0.01uM, Almorexant, Orexin OX-1 Antagonists;Orexin OX-2 Antagonists targeting HCRTR1, HCRTR2 (Novartis, 23727689)
Link: https://pubchem.ncbi.nlm.nih.gov/compound/23727689
Set type: drug perturbation
Association: gene-drug perturbation associations by differential expression of gene following drug perturbation
Measurement: gene expression by RNA-seq

Increased expression (6):
- UBC (ubiquitin C)
- UPP1 (uridine phosphorylase 1)
- C12orf57 (chromosome 12 open reading frame 57)
- JPT1 (Jupiter microtubule associated homolog 1)
- TMEM258 (transmembrane protein 258)
- UXT (ubiquitously expressed prefoldin like chaperone)
